Silenced gene: ST6GALNAC6
Species: Homo sapiens
Database: CM4AI KOLF21J CRISPRi Gene Perturbation Atlas, Harmonizome

Up-regulated genes (212):
RND2 TBX22 DEFB124 SLC36A3 MDFIC2 HIC1 RFX6 TAS2R13 CD19 DMBX1 ADCY4 CCNA1 CBLIF CDKN2A RBMX2 ROBO2 CD8B2 TPH1 STYX GNB4 CA6 GJA10 ZFTA KAT14 LTA
FGF6 LCN1 RNF183 MRPL35 OOSP4B MS4A4E RHOBTB3 DLK2 FOXN4 NHLRC4 NBPF26 CEMP1 P2RY2 TSPAN19 NDUFS7 GOLGA8M CCDC27 DKK1 PFAS EEF1G DMRTC2 ABHD16B HP1BP3 CCNI2 CHRD
FGF10 SPATA31G1 DOP1B JAK1 LY6H GGT5 ARHGEF6 PNLDC1 C1orf105 LANCL2 KCNK9 SLITRK2 CRYAA SLC22A24 TCF23 ARL13A MYO1A C2orf66 POPDC2 TTC29 VSIR CCN5 TPTE ACKR1 NEU4
C3AR1 TRUB2 RNF224 CDON CALHM1 GATA5 P2RY6 HCRTR2 OR13G1 CLDN6 SAXO3 IZUMO3 ST13 WDR97 TMEM245 SOX30 PITX3 OXGR1 NOBOX XKR8 APOC4 PRG2 TNFAIP8L2-SCNM1 ETV2 KLHL33
IFIT1B HMX1 ESF1 MRPS7 ORC3 NRROS TAS2R46 RGL4 IRX4 ZFP28 TMEM176A MC2R FPR2 OR1L6 GMPPA CDH19 SLC25A31 FOXD1 CFAP276 LRRC32 DPY30 RGS4 AVPR1B NSUN6 RSPH6A
TBPL2 GPR37L1 CTNNA1 C1orf185 CRH H1-8 COL19A1 MMEL1 COL3A1 FAM81A TBATA DYNAP CNGA1 WNT10B MGAT4D ZNF141 NSDHL NRN1 PTPN22 EPHB3 TGM3 CNDP2 STX11 TTYH2 GPD1
CAMK2B OR7C1 BRWD3 OR13A1 ADRB3 FAM240C OR2V2 SLC22A2 TMEM270 EIF4E1B TYROBP IRX5 JOSD2 HK2 ELF4 BRD1 ACR CTSF UNC119B SLC23A3 ADAMTSL5 CD99 ANXA10 SMYD4 LY6L
MINAR2 CYP27B1 OTP GREP1 C1orf232 POU4F1 ST6GALNAC1 ASB5 GBP1 ONECUT3 SLC6A19 SLC25A22 APBB1IP ZNF594 TYR ADTRP WDR27 GOLGA8T ZNF98 ERVW-1 FGFBP1 C14orf180 GPR35 SOWAHB CCL17
GRIA2 SIM2 RGS20 PSD3 MKRN3 IL5 MUC17 MBD2 THSD8 GNG5B SLC6A2 SLITRK6
